Organism: Homo sapiens
Source: Enrichr library L1000 Kinase and GPCR Perturbations
Set type: genes differentially expressed after knockdown, knockout, mutation or overexpression of the named gene
Resource: https://clue.io/

Up-regulated or higher (300):
GPATCH8, NOX3, CPSF1, DNAH6, KRT19P2, KIR2DL1, DUS4L, DNAH2, RDH8, COQ8B, PIEZO1, HPS6, ZNF460, CCDC33, COL19A1, LOC729164, LENEP, DNAJA4, ZNF408, FAM50B, FKSG49, DLGAP2, MRM1, FLJ20712, MASP2,
ISG20L2, XRCC1, VAC14, PLCB2, RREB1, ZZZ3, KCND2, MAP2K5, HOXC13, TAS2R14, WDR59, PHAF1, SNX29, PIK3R2, SPG21, LOC100129648, CEBPZ, KXD1, BCL9, P2RX2, PIWIL2, LOC100294145, DOCK10, PROS1, SLC5A7,
FGGY, RRN3P1, UBQLN4, DNMT1, LRRC1, RRP12, MSRA, MYCBP2, RTF1, FSHR, NOS3, NPAP1, CD209, TBC1D29P, MMACHC, OR7C1, RNF111, LOC647070, PLA2G5, MAFK, NRL, SPATA7, MATN1, FRMD8, MFAP3L,
OSBPL10, HOXD3, EFNA4, PRKAG2, INTS9, PAFAH2, ARHGEF16, AVPR1B, SCUBE3, SCN10A, C14ORF56, MRM3, TTC38, LOC100130741, PPP1R37, GON4L, GPR50, SMNDC1, CRHR2, SCIN, RPUSD2, SNTB2, GPR173, OVOL1, CROCC,
SCAND2P, C1QTNF1, PGS1, CIB2, PLAAT2, TAB1, TWF1, TGFBRAP1, MGAT3, SLC7A4, PPARA, MIS12, GLP1R, SLC4A5, TCF20, CNTNAP3B, STAP2, TUB, HNF4G, OR3A1, ZBTB40, ZC3H7B, KCNB2, AGRP, CPLANE2,
MTNR1A, KIR3DX1, HSPBAP1, SIRT6, PEX16, ZNF821, ADAMTSL4, DPF3, IFNA6, LPAL2, KCNJ9, ABCD1, NR6A1, UBE2B, TPT1, PAWR, MAPK4, ZNF79, IL11, VAMP3, PREX2, GAS8-AS1, SLC27A3, VAV2, KLHL28,
PRAMEF10, ERC2-IT1, ADCY2, MADCAM1, MLN, GNPTAB, MAPKAPK5-AS1, MRE11, MIP, EDAR, SPART, MGAT5, MEGF6, POLG, FBL, JAK3, WRNIP1, SH2D3C, AMELX, IFNA21, SLC39A9, CHST10, ACTL6B, SPAG11A, CHRNE,
TMEM143, DLGAP1, PPP5C, CDX4, MCPH1, CIITA, PRPF31, CNTN6, WDR4, ZNF175, MAU2, ZMYND8, CEP164, FOXE3, SCN3B, B3GALT5, POU3F2, GUCY2F, DAB1, FLJ11292, ACOT11, MKRN3, RGS12, SIAH1, COX10,
TMA16, PDE4C, HYDIN, EFNB3, TSPY1, LDAH, PTPRB, FBXW12, TNFSF11, DKFZP434A062, SRGAP3, TRPC7, ACSBG1, HS3ST3B1, TRIM2, DISC1, BMAL1, MED9, ZZEF1, SPATA6L, DFFB, PLA2G2E, EDN2, TBC1D31, BTRC,
PWP1, OR5I1, ATG10, TEDAR, NEU2, LYZL6, UBC, GM2A, TLL2, NBR2, DDX17, RND3, DDR1-DT, DELEC1, MYO7B, RRH, OSBPL7, JRK, PFN1, ZNF507, B3GNT3, CACNA1D, NPY6RP, LOC100131532, PRKDC,
KANSL3, SLC19A4P, HTR4, GPR176, EXOSC5, KRTAP5-9, NFRKB, KCNJ13, TEC, PDE4DIP, TAF1D, TOX, SLC25A30, DHX8, CLUHP3, ABL2, RNF19B, KCNB1, PRKAB2, THRA, SLC38A10, ZNF701, LAMTOR2, PRICKLE3, NR5A1,
MCF2, DNAH3, LAMA1, PAPPA2, GRK2, SAFB, SLC22A8, PHLDA3, RAB3GAP2, NHERF4, DRC3, TMLHE, ARHGAP1, ZC2HC1C, GRIA1, ABI2, EFR3B, ZBTB6, G6PC2, LGI2, MYO1A, PRUNE1, DUSP2, ZNF611, KLHL22

Down-regulated or lower (300):
ZNF528, EIF4G2, FKRP, TAOK2, CRYBB2P1, TM9SF1, MED8, PRKACG, AKAP4, RNF40, PURG, PSMD2, PPP2R5A, STIM1, IGFBP7, GDF11, ANKRD34C, DNM3, LDHAL6B, AP4S1, NAA35, SCAMP1, NUP88, GLMN, IGH,
TRMT5, MMP26, KLHL20, MIA2, RECK, LINC03124, SH3TC2, TMEM43, PCNA, CACNG5, SOX15, SNX17, BBS7, DKKL1, TRDMT1, HYAL3, CUTC, TRGV5, PHACTR1, GFER, CYLC2, LFNG, ANAPC1, IGHV5-78, GTF3C2,
IZUMO4, UCP3, LINC00837, ARRB2, PDHB, AKAP10, TUBBP5, CHRNA6, ABCB6, CPLX2, MAST2, BLTP2, MYF5, CCN2, FAM149B1, RNF144A, CD63, PRPS1L1, CSTF1, CHRNB4, BCL2L1, S1PR2, LDHC, ADAMTS8, ACR,
PRX, AMOT, C10orf88, CHRD, MOSPD2, KIF1C, GOSR2, ULK4, RCOR3, ITGAE, DHFR, TRIM3, TEAD3, KLRD1, KSR1, SCMH1, AVL9, ZBTB7C, PGK2, NRF1, PDIA2, TTLL3, TXN2, RFC2, DDX4,
SNRNP35, POLR1E, ROR1, DPY19L1P1, FZD8, TOP3A, F2RL1, NUDT13, RTCA, ORC3, STK38, MAPK8IP3, ZNF484, SH2D1A, STAMBP, EXOC6B, HTR1D, SCGB1D1, CD8B, CPS1, ETV2, FAIM2, BMP8B, CASKIN2, SCGB2A1,
PTGER3, RPL14, ATXN2L, NEURL1, SLC35A3, SMARCC1, GRTP1, BRD3OS, TRBC2, CCN1, DDX47, KPNA6, FOXC2, ERBB3, RPN1, ARMH3, ALG8, CEP97, RBPJ, RPE65, ZDHHC14, OAZ3, LRAT, PCSK7, CHRNA10,
FMO5, SLC38A12, PCYT1B, NRIP2, HCRTR1, TSSC4, ELP3, PAQR4, PADI4, YTHDC2, IMMT, ATOSB, PPIAL4A, VPS33A, BTBD7, PARD3, ZNF174, DOC2A, PFDN1, MLLT10, MCM3, S100PBP, TXNRD1, IL23A, POU6F1,
CT62, ZWINT, ERG, KRT37, PGGT1B, PIK3CB, CARD10, FGFR4, AHCTF1, UQCRC1, MORC1, STMN1, ETV7, KIF4A, NOL10, ADRM1, MAP3K9, TIMM10B, TGFA, MAPRE3, SBSPON, PPP1R2C, TNP1, FAM20B, DDX43,
CDKN2D, OLFML2B, MED27, NPPB, MIF, CFAP74, DNAJB12, TRMT44, TERF2IP, HADHB, SRBD1, MTF2, RTN4, RPL39, HJURP, HTR6, HERC3, FKBP1A, ADRB1, XPO4, ISLR, NFKB1, NAT8, FASLG, TUBB6,
FMO1, TRBV10-2, EGOT, CDK13, GPR107, CCDC85B, NEIL3, PBOV1, SNAPC3, PKNOX1, NOX5, CCT5, TIMELESS, RASGRP2, ANKRD7, MYL10, CAP1, ZNF550, LPCAT3, CPNE6, PER2, TMEM184B, KANK3, RPAIN, MSH4,
AAK1, ST7L, RASAL1, SLC2A8, NABP2, MTNAP1, GJA1, CDH15, DRD4, A2M, PDS5A, NPTXR, ITGB3, AGER, EZH2, LARGE1, NUDT9, GNL3LP1, FLNC, DCAF8, SUZ12, EIF5A2, FBXO24, YY2, TES,
DDAH1, COX4I1, SMURF1, ACSBG2, ACAD10, CRYGD, WNT2B, KHDRBS1, ZNF614, UBE4A, C13ORF41, ZNF280A, WASHC4, QTGAL, SHCBP1L, PSME4, DPY19L1, GID4, RAB22A, DNAJA3, TRIP11, RPS6KA3, VCPIP1, NCLN, DAZL

Set: GSK3B knockdown 96h HA1E
